# BD-63-JC77_0.1uM

Organism: Homo sapiens
Source: Harmonizome dataset NIBR DRUG-seq U2OS MoA Box Gene Expression Profiles
Set type: drug perturbation
Association: gene-drug perturbation associations by differential expression of gene following drug perturbation
Measurement: gene expression by RNA-seq

Dose=0.1uM, [3-(4-Bromo-2,6-difluoro-benzyloxy)4-carbamoyl-isothiazol-5-yl]-carbamic acid phenyl ester (Novartis, 54240056)

Increased expression (3):
RPS14 PPDPF NDUFB10

Decreased expression (2):
CENPV ZNF740

Link: https://pubchem.ncbi.nlm.nih.gov/compound/54240056
